Developing Telencephalon Heat Neuropsychiatric GSE53667 1
Homo sapiens, Enrichr library RNAseq Automatic GEO Signatures Human

Study: GSE53667
Set type: genes differentially expressed between conditions of a GEO RNA-seq study

Up-regulated or higher (250):
HSPE1-MOB4, PPARGC1B, CDYL2, CHERP, SULT1A4, CDH19, STIP1, RBM14, SNX31, MIA, CCDC88B, PSPN, MAP6D1, SLC17A7, ADRB2, ANKRD9, HSPD1, CAPN5, CDKN1A, H4C5, CNTN1, RP11-2C24.5, NPC1L1, CCT3, MEF2B,
PKD2L2, SMPD4P1, CHORDC1, AL513122.1, ATP1B1P1, LIG4, HSP90AA1, SMARCA2, SHE, PTPRF, PLCD4, H2AC11, OGN, CTD-2535L24.2, RP11-684B2.3, CCL25, MAPK13, RYBP, IER2, ZNF556, OTP, NGFR, PTGES3, HMOX1, RSL1D1,
CXCL13, SLC8A3, BUB3, TRIM34, RGPD3, RP11-50D9.4, EIF4A2, HIBCH, ABI3BP, TP53, FGF11, RP11-219A15.1, GZF1, CACYBP, TMED7-TICAM2, NPIPB8, FDFT1, AURKC, C16orf46, KCND1, BAHD1, H2BC18, CILP, LSMEM2, AL590762.11,
EFHD1, EEF1A2, AJM1, KCTD14, PAPOLA, PPP2R3B, H2AC15, MGARP, HSPH1, HSPA1B, PEDS1, ACTA2, RBBP5, FERMT3, ANKRD13A, MEST, H2BC5, CT45A11P, KCNH1, UNC119, PHLDA3, TRIM7, SLC26A6, RP11-196G11.1, BIRC2,
SLC5A3, PTPRU, SPR, TAS2R3, EDA2R, LPAR5, ABHD3, NR4A1, MGAM2, XPO1, SUGT1, NADSYN1, IFI30, PADI2, DIXDC1, PNLDC1, RPS10-NUDT3, PTAR1, PRSS37, NRN1L, ZC3H15, NOL3, C17orf67, PRPF3, ANKRD33B,
SOX10, HSPB1, H2AC6, CCDC144CP, SOX8, MICB, PEX6, ETV3L, TMEM52, HSPA6, H2BC8, BORCS7-ASMT, KAT2A, RBM38, GPAT3, TRPM4, DOCK6, CCN3, IGSF22, BANF1, PTPN3, CH507-42P11.8, ACVR1, HSPA7, H2BC15,
H2BC6, CASS4, PTPRE, CLU, SIX4, YJEFN3, RRAGD, CHRM4, CTD-2331H12.5, RGS9BP, AHSA1, DNAJB1, KHDRBS3, PCLO, CASTOR1, CALCA, AL590762.7, FOS, SELPLG, SNX3, HSPA1A, SLC66A2, HADHAP1, NUP210L, PPARGC1A,
ADCY10P1, MC1R, GLIPR1L2, PLD6, RP11-456P18.2, H4C9, CACNA2D3, SAP25, RPL32P29, NPAS4, H1-2, STK32A, MRPL18, SLC12A7, PURB, CARMIL3, HSP90AB1, LGR4, DNAJB2, RGPD5, HSPA4, JMJD6, RP11-451G4.2, CTU1, CDC42EP1,
GAL3ST1, NPR3, H2AC8, TRPC5, OR11A1, NDRG1, CASP9, DUSP9, VCL, SLC6A8, CCDC81, TFEB, GPRC5C, CEL, CRELD1, OSGIN2, BAG3, ANKRD34B, DNASE1L2, FKBP4, ENGASE, EIF3D, SFTPC, MICE, HCN2,
RGPD8, CHI3L1, SPECC1L-ADORA2A, MFSD2A, SERPINH1, IMPDH1, DNAJA4, OPN3, CACNG1, ITGA10, CNGA4, SETD7, SAMD4A, LINGO2, COL20A1, SPATA46, CRYAB, PLXNA1, TPD52L1, PGF, CH507-9B2.1, PPID, GPCPD1, RP11-446H18.1, HSPA4L

Down-regulated or lower (250):
ATP6V0E2, NRBP2, BRINP2, ZNF300, C22orf15, WIF1, CSPG4P5, RPS6P25, MAGI1, OLIG3, SP140, CA8, RP11-927P21.5, SV2C, BMP5, BRME1, TAX1BP3, DYNLL2, GDF7, ADAMTS3, RP11-345K20.2, TARBP1, ARHGEF34P, ADAMTS18, CPSF4,
AHI1, AC005154.8, DDC, ACADL, BTBD8, SCG2, PROM1, CYP4A11, NECAB2, NUP93, EBF4, PDIA5, MLLT11, AC011295.1, CHST11, DPH6, SLC35F3, NSG1, HS6ST3, PDZRN4, GLYCTK, HMCN2, NEK10, EPHB1, SLC25A13,
SH3GLB2, ENTPD5, HMGB3, FAM81B, C1QL4, CCDC57, TMEM132B, LAMB4, RPL21P119, ANKS1B, ZACN, ALDH7A1, CYB5R3, ESRRB, TBC1D32, RORA, RPS4XP17, MT-CO1, KNTC1, UBXN11, RIPPLY3, PDE4B, HS3ST4, LRR1, UNC5C,
KIF21B, SLC49A3, PRTFDC1, KALRN, EPHA4, UPF3A, CLIP1, GAS2L3, KCNQ3, PLEKHG2, RSPO3, PPIP5K2, GOLGA8B, UQCRC1, CCDC191, LEPROT, DENND6B, TUBB3, CACNG3, CYB5D2, KIAA0040, ZIC5, TMEM273, TOP2B, CUEDC1,
LSR, PLXNB1, RASGEF1B, PLPPR3, USP43, RUBCNL, TRIM37, TTPA, RPE65, MARCHF10, HSF2BP, PRODH, MASP1, HMGB1, RNPC3, IFT81, CALB1, ZNF804A, PKDREJ, MT-CO3, PHOX2A, ITFG1, TM7SF2, GPLD1, CENPH,
SMARCA4, NXF2B, CDH20, FSTL4, HNRNPD, ZIC1, MROH8, GPR39, TTYH1, DNAH1, CFL1, UBE2Q2P16, FOXA1, MAGED1, MTG1, EBF2, RP11-96L14.8, AMY2B, ROBO3, SNRPB, LRRC3B, LHFPL3, TH, ASL, UROS,
PAFAH1B3, TRDMT1, CLEC18A, CNIH2, CTNNBIP1, NCAN, ITPR1, APC2, LMO3, SPX, KIF26B, CAMKV, ZMIZ2, LRP8, SLC25A10, NXPH1, ERLEC1P1, TOMM40L, RBMX, THSD7A, DPP10, NXPH3, TUBB, STMN1, CH17-264B6.3,
TCF19, FANCD2, SLA, PRDX2, MYH15, LHX9, DACH2, DEAF1, HTRA1, TUBB4A, RORB, CPEB2, THBS3, PFKFB2, UROD, ABCA13, MFSD1, ARNT2, PLK4, SRSF2, ADCY1, NDUFB8, NOXA1, FGD6, HLA-DPA1,
MARCKSL1, ADRA1B, ZNRF1, CNTNAP2, CTB-52I2.4, PLEKHM1P1, NRCAM, COMMD9, PPP1R17, CDKN2C, FBXL17, ECEL1, TMTC2, OTX1, CTD-3074O7.11, CD24, NALCN, FGF9, MMRN1, CHMP2B, SYT4, IFT27, DNER, CFAP263, MEIS2,
GRIN3A, CRIM1, SNX29, GAP43, CUEDC2, HGSNAT, TPBG, PCSK2, ADSS2, CAPN13, NPEPL1, GRIA1, NR5A2, FANCI, DENND11, NCAPG2, ATRX, IFITM1, NIT2, BBOX1, IPO9, SAMD14, NOVA1, RIMBP3B, DCC
